Organism: Homo sapiens
Source: Enrichr library Table Mining of CRISPR Studies
Set type: hits from tables of published CRISPR screens

Genes (33):
- SLC29A2 (solute carrier family 29 member 2)
- SLC41A2 (solute carrier family 41 member 2)
- SLC16A1 (solute carrier family 16 member 1)
- SLC33A1 (solute carrier family 33 member 1)
- SLC26A6 (solute carrier family 26 member 6)
- SLC19A1 (solute carrier family 19 member 1)
- SLC41A3 (solute carrier family 41 member 3)
- SLC6A4 (solute carrier family 6 member 4)
- SLC17A5 (solute carrier family 17 member 5)
- SLC6A6 (solute carrier family 6 member 6)
- SLC25A42 (solute carrier family 25 member 42)
- SLC45A4 (solute carrier family 45 member 4)
- SLC4A7 (solute carrier family 4 member 7)
- SLC7A7 (solute carrier family 7 member 7)
- SLC35F5 (solute carrier family 35 member F5)
- SLC29A3 (solute carrier family 29 member 3)
- SLC5A6 (solute carrier family 5 member 6)
- SLC39A10 (solute carrier family 39 member 10)
- SLC1A4 (solute carrier family 1 member 4)
- SLC35E1 (solute carrier family 35 member E1)
- SLC35D2 (solute carrier family 35 member D2)
- SLC2A1 (solute carrier family 2 member 1)
- SLC29A1 (solute carrier family 29 member 1 (Augustine blood group))
- SLC46A1 (solute carrier family 46 member 1)
- SLC31A2 (solute carrier family 31 member 2)
- SLC15A3 (solute carrier family 15 member 3)
- SLC12A2 (solute carrier family 12 member 2)
- SLC36A1 (solute carrier family 36 member 1)
- SLC20A1 (solute carrier family 20 member 1)
- SLC35A4 (solute carrier family 35 member A4)
- SLC25A45 (solute carrier family 25 member 45)
- SLC45A1 (solute carrier family 45 member 1)
- SLC14A1 (solute carrier family 14 member 1 (Kidd blood group))

Set: Supplemental, PMC6331005 (Tablesupplemental)
Study: PMC6331005
